CAT7 experiment 223
Homo sapiens, LncRNA2Target, expression changes after lncRNA knockdown or overexpression

Genes that go up (12):
- ITGB6 (integrin subunit beta 6)
- KBTBD11-OT1 (KBTBD11 overlapping transcript 1)
- LINC00691 (long independently transcribed non-coding RNA 691)
- LMO3 (LIM domain only 3)
- RPL34P1 (ribosomal protein L34 pseudogene 1)
- RPS12P5 (ribosomal protein S12 pseudogene 5)
- RPS27AP19 (RPS27A pseudogene 19)
- RPS3AP24 (RPS3A pseudogene 24)
- SETP2 (SET pseudogene 2)
- SLC25A5P8 (solute carrier family 25 member 5 pseudogene 8)
- TBATA (thymus, brain and testes associated)
- YTHDF2P1 (YTH domain family member 2 pseudogene 1)

Genes that go down (51):
- ACTL9 (actin like 9)
- ACTN4P2 (actinin alpha 4 pseudogene 2)
- ADGRA1-AS1 (ADGRA1 antisense RNA 1)
- CEACAMP1 (CEA cell adhesion molecule pseudogene 1)
- CEACAMP11 (CEA cell adhesion molecule pseudogene 11)
- CELF6 (CUGBP Elav-like family member 6)
- CFL1P3 (cofilin 1 pseudogene 3)
- CLYBL-AS1 (CLYBL antisense RNA 1)
- DUOXA2 (dual oxidase maturation factor 2)
- DUXAP4 (double homeobox A pseudogene 4)
- ECSCR (endothelial cell surface expressed chemotaxis and apoptosis regulator)
- FBXO36-IT1 (FBXO36 intronic transcript 1)
- GOLGA2P6 (GOLGA2 pseudogene 6)
- HIGD1AP3 (HIG1 hypoxia inducible domain family member 1A pseudogene 3)
- HMGB1P23 (high mobility group box 1 pseudogene 23)
- IGSF22 (immunoglobulin superfamily member 22)
- KCNIP3 (potassium voltage-gated channel interacting protein 3)
- KRT85 (keratin 85)
- LDC1P (leucine decarboxylase 1, pseudogene)
- LINC00316 (long independently transcribed non-coding RNA 316)
- LINC01276 (long independently transcribed non-coding RNA 1276)
- LINC01781 (long independently transcribed non-coding RNA 1781)
- LINC02212 (long independently transcribed non-coding RNA 2212)
- LOC100509620
- MBD3L1 (methyl-CpG binding domain protein 3 like 1)
- MIR3197 (microRNA 3197)
- MIR3945HG (MIR3945 host gene)
- MIR4269 (microRNA 4269)
- MIR6812 (microRNA 6812)
- MIR938 (microRNA 938)
- MT3 (metallothionein 3)
- NANOGP4 (Nanog homeobox pseudogene 4)
- OMP (olfactory marker protein)
- PRRT1B (proline rich transmembrane protein 1B)
- RN7SL698P (RNA, 7SL, cytoplasmic 698, pseudogene)
- RNA5SP212 (RNA, 5S ribosomal pseudogene 212)
- RNA5SP247 (RNA, 5S ribosomal pseudogene 247)
- RNY3 (RNA, Ro60-associated Y3)
- RPEP3 (ribulose-5-phosphate-3-epimerase pseudogene 3)
- RPL36AP21 (ribosomal protein L36a pseudogene 21)
- RPS21P1 (ribosomal protein S21 pseudogene 1)
- RPTN (repetin)
- SHISAL2B (shisa like 2B)
- SLC25A1P1 (solute carrier family 25 member 1 pseudogene 1)
- SLIT2-IT1 (SLIT2 intronic transcript 1)
- TBC1D3P2 (TBC1 domain family member 3 pseudogene 2)
- TMIGD3 (transmembrane and immunoglobulin domain containing 3)
- TMPRSS11B (transmembrane serine protease 11B)
- ULBP2 (UL16 binding protein 2)
- UPK1A-AS1 (UPK1A antisense RNA 1)
- ZCCHC12 (zinc finger CCHC-type containing 12)
